CPC007 VCAP 24H-carbazol-9-yl-p-tolyl-methanone-10.0
Homo sapiens, Enrichr library LINCS L1000 Chem Pert

Set type: genes differentially expressed after treatment with a drug or compound
Resource: https://clue.io/

Up-regulated or higher (38):
ABCA5, ACOT13, ANKRD27, ANO2, APAF1, ARHGDIB, ARHGEF40, ARMC8, ASB1, ATP5MJ, BTN3A1, C2CD2, CD47, CD84, CD86, CDH18, CHIC2, CLDN9, COL5A1, DAXX, DEGS1, ELMO1, EMC7, FAM215A, FRAT1,
FRAT2, GFI1B, GK, GPATCH3, GRK3, GUCA2B, HLA-DMA, HROB, OXCT1, PSME2, STAT5B, TFDP1, UTP25

Down-regulated or lower (9):
- LINC00115 (long independently transcribed non-coding RNA 115)
- CPNE3 (copine 3)
- SEC23A (SEC23 homolog A, COPII component)
- EYA2 (EYA transcriptional coactivator and phosphatase 2)
- CAB39 (calcium binding protein 39)
- SYTL2 (synaptotagmin like 2)
- INTS9 (integrator complex subunit 9)
- TCF12 (transcription factor 12)
- RIPOR1 (RHO family interacting cell polarization regulator 1)
